Organism: Homo sapiens
Source: Harmonizome dataset Tahoe Therapeutics Tahoe 100M Perturbation Atlas
Set type: drug perturbation
Association: gene-drug perturbation associations by differential expression of gene following drug perturbation
Measurement: gene expression by RNA-seq

Increased expression (100):
- RPS6 (ribosomal protein S6)
- RPS12 (ribosomal protein S12)
- TMSB10 (thymosin beta 10)
- MT2A (metallothionein 2A)
- RPL12 (ribosomal protein L12)
- RPL35A (ribosomal protein L35a)
- RPS8 (ribosomal protein S8)
- EHBP1 (EH domain binding protein 1)
- RUNX1 (RUNX family transcription factor 1)
- RPL26 (ribosomal protein L26)
- RPS19 (ribosomal protein S19)
- RPL23 (ribosomal protein L23)
- KLF6 (KLF transcription factor 6)
- ATP2B4 (ATPase plasma membrane Ca2+ transporting 4)
- ZFP36L1 (ZFP36 like 1 zinc finger CCCH-type)
- GBE1 (1,4-alpha-glucan branching enzyme 1)
- RPLP1 (ribosomal protein lateral stalk subunit P1)
- WWTR1 (WW domain containing transcription regulator 1)
- RPL36 (ribosomal protein L36)
- RPL18 (ribosomal protein L18)
- RPL37A (ribosomal protein L37a)
- RPS2 (ribosomal protein S2)
- RPS17 (ribosomal protein S17)
- MYOF (myoferlin)
- RPS3 (ribosomal protein S3)
- YWHAG (tyrosine 3-monooxygenase/tryptophan 5-monooxygenase activation protein gamma)
- TXNIP (thioredoxin interacting protein)
- RACK1 (receptor for activated C kinase 1)
- RTTN (rotatin)
- DST (dystonin)
- TNFRSF6B (TNF receptor superfamily member 6b)
- RPS27 (ribosomal protein S27)
- UACA (uveal autoantigen with coiled-coil domains and ankyrin repeats)
- SDK1 (sidekick cell adhesion molecule 1)
- FTL (ferritin light chain)
- PSD3 (pleckstrin and Sec7 domain containing 3)
- PRELID2 (PRELI domain containing 2)
- RPS14 (ribosomal protein S14)
- RPS23 (ribosomal protein S23)
- CAPRIN2 (caprin family member 2)
- VMP1 (vacuole membrane protein 1)
- RPLP2 (ribosomal protein lateral stalk subunit P2)
- RPS21 (ribosomal protein S21)
- EGR1 (early growth response 1)
- RPL37 (ribosomal protein L37)
- DDX41 (DEAD-box helicase 41)
- YWHAZ (tyrosine 3-monooxygenase/tryptophan 5-monooxygenase activation protein zeta)
- PYGB (glycogen phosphorylase B)
- RPL28 (ribosomal protein L28)
- RERE (arginine-glutamic acid dipeptide repeats)
- RPL27 (ribosomal protein L27)
- RPL31 (ribosomal protein L31)
- TSC22D1 (TSC22 domain family member 1)
- FOSL1 (FOS like 1, AP-1 transcription factor subunit)
- RPL35 (ribosomal protein L35)
- RPL19 (ribosomal protein L19)
- CITED2 (Cbp/p300 interacting transactivator with ED-rich tail 2)
- DSCAM (DS cell adhesion molecule)
- CXCL8 (C-X-C motif chemokine ligand 8)
- RPL32 (ribosomal protein L32)
- CAMTA1 (calmodulin binding transcription activator 1)
- RPL17-C18orf32 (RPL17-C18orf32 readthrough)
- NPAS2 (neuronal PAS domain protein 2)
- ZSWIM6 (zinc finger SWIM-type containing 6)
- BNIP3L (BCL2 interacting protein 3 like)
- SLC20A1 (solute carrier family 20 member 1)
- EEF1G (eukaryotic translation elongation factor 1 gamma)
- SYNE2 (spectrin repeat containing nuclear envelope protein 2)
- PIAS2 (protein inhibitor of activated STAT 2)
- CALB2 (calbindin 2)
- SQSTM1 (sequestosome 1)
- BCAR3 (BCAR3 adaptor protein, NSP family member)
- RPS28 (ribosomal protein S28)
- BDP1 (BDP1 general transcription factor IIIB subunit)
- RPS29 (ribosomal protein S29)
- IQCJ-SCHIP1 (IQCJ-SCHIP1 readthrough)
- MINDY2 (MINDY lysine 48 deubiquitinase 2)
- AKAP9 (A-kinase anchoring protein 9)
- IMMP2L (inner mitochondrial membrane peptidase subunit 2)
- BAZ1B (bromodomain adjacent to zinc finger domain 1B)
- SUPT16H (SPT16 homolog, facilitates chromatin remodeling subunit)
- CBX3 (chromobox 3)
- RPS26 (ribosomal protein S26)
- FAM177A1 (family with sequence similarity 177 member A1)
- BICD1 (BICD cargo adaptor 1)
- RABGEF1 (RAB guanine nucleotide exchange factor 1)
- IER2 (immediate early response 2)
- TTC3 (tetratricopeptide repeat domain 3)
- ASTN2 (astrotactin 2)
- EZR (ezrin)
- VCL (vinculin)
- ENO2 (enolase 2)
- TTC19 (tetratricopeptide repeat domain 19)
- ITGB1 (integrin subunit beta 1)
- BIRC3 (baculoviral IAP repeat containing 3)
- SLCO1B3-SLCO1B7 (SLCO1B3-SLCO1B7 readthrough)
- DYNC2I1 (dynein 2 intermediate chain 1)
- BHLHE40 (basic helix-loop-helix family member e40)
- SIK3 (SIK family kinase 3)
- SLK (STE20 like kinase)

Decreased expression (100):
HSP90B1, HSPA5, TM4SF1, UBC, HLA-B, RIGI, APP, PGK1, CD44, STAT1, VIM, PTMA, ENO1, SERPINE1, LDHA, AHNAK, PABPC1, ZC3HAV1, IL1RAPL1, EEF2, IFIH1, ZMYND8, EREG, PARP14, RPS27A,
ERO1A, CANX, ACTG1, SEMA3C, COL5A2, SEMA3A, NAMPT, RAI1, LOC112694756, CALR, PTPRF, SOD2, RTN4, NPM1, WSB1, XPO1, SRGN, IFIT3, TP63, WARS1, IFIT2, GAPDH, HNRNPA2B1, EIF2AK2, KDM3A,
KPNB1, SRGAP1, TRIP12, WDR45B, SLC4A7, NUCKS1, PNPT1, ZFAND3, DYNC1H1, SLC38A1, DNAJC5, USP34, FBXO11, VDAC1, PDIA3, DDX60L, PLSCR1, GLG1, PDIA4, SLC25A36, PRKDC, PARD3, FUS, TNFRSF10D, RNF213,
SP100, SDC4, EIF4A1, ZNFX1, TMEM123, SMCHD1, HSPA9, DNER, HOOK2, DTX3L, JUN, PARP9, KHDRBS1, LSM14A, STAT3, WNK1, ANXA1, TXNRD1, ADAM17, SCGB1D1, SLC38A2, AP2B1, HLA-E, EIF4A2, PDIA6

Gene list: Trimetrexate_MIA PaCa-2
Trimetrexate perturbation in MIA PaCa-2 cell line (Tahoe Therapeutics)
